# CPC013 NPC 24H-BRD-K86901264-10.0

Organism: Homo sapiens
Source: Enrichr library LINCS L1000 Chem Pert
Set type: genes differentially expressed after treatment with a drug or compound
Resource: https://clue.io/

Up-regulated or higher (43):
ACTL6B, APOC4, ARID1A, ASGR2, ASMTL, BRCA2, BTF3P11, CAPG, CD80, CEP76, CLCNKB, COCH, DEFB1, DNAJB2, ENDOU, FAM234B, GMNN, HNRNPM, HRH1, INTS9, ITGA5, ITIH4, KCNF1, MLEC, NOX1,
NPAS2, NPDC1, NRG1, OXA1L, PARM1, PDE4DIP, PTMA, SIGLEC8, SPICE1, SRCAP, SYNRG, TAF6, TCF12, TJAP1, TM4SF1, ZKSCAN5, ZNF821, ZNF83

Down-regulated or lower (44):
- ACYP2 (acylphosphatase 2)
- ADD3 (adducin 3)
- AGO2 (argonaute RISC catalytic component 2)
- ANKLE2 (ankyrin repeat and LEM domain containing 2)
- APOE (apolipoprotein E)
- ATP2A3 (ATPase sarcoplasmic/endoplasmic reticulum Ca2+ transporting 3)
- BCLAF1 (BCL2 associated transcription factor 1)
- BDH2 (3-hydroxybutyrate dehydrogenase 2)
- BTC (betacellulin)
- CCNF (cyclin F)
- CEBPD (CCAAT enhancer binding protein delta)
- CFLAR (CASP8 and FADD like apoptosis regulator)
- CLINT1 (clathrin interactor 1)
- COX7C (cytochrome c oxidase subunit 7C)
- CPS1 (carbamoyl-phosphate synthase 1)
- CPS1-IT1 (CPS1 intronic transcript 1)
- DLGAP4 (DLG associated protein 4)
- DNPH1 (2'-deoxynucleoside 5'-phosphate N-hydrolase 1)
- DTNA (dystrobrevin alpha)
- EDA2R (ectodysplasin A2 receptor)
- EFCAB11 (EF-hand calcium binding domain 11)
- EIF1AX (eukaryotic translation initiation factor 1A X-linked)
- EPAS1 (endothelial PAS domain protein 1)
- ESS2 (ess-2 spliceosome associated protein)
- GNAS (GNAS complex locus)
- GTF2H2B (general transcription factor IIH subunit 2B (pseudogene))
- HAGH (hydroxyacylglutathione hydrolase)
- HAVCR1 (hepatitis A virus cellular receptor 1)
- HERC6 (HECT and RLD domain containing E3 ubiquitin protein ligase family member 6)
- LBR (lamin B receptor)
- LONP2 (lon peptidase 2, peroxisomal)
- NOL3 (nucleolar protein 3)
- NQO2 (N-ribosyldihydronicotinamide:quinone dehydrogenase 2)
- PAK4 (p21 (RAC1) activated kinase 4)
- PARP1 (poly(ADP-ribose) polymerase 1)
- PIGB (phosphatidylinositol glycan anchor biosynthesis class B)
- PLXNA1 (plexin A1)
- RETREG2 (reticulophagy regulator family member 2)
- RFPL2 (ret finger protein like 2)
- RGS5 (regulator of G protein signaling 5)
- TBXA2R (thromboxane A2 receptor)
- TSPAN6 (tetraspanin 6)
- UTP14A (UTP14A small subunit processome component)
- ZNF79 (zinc finger protein 79)
